JPT2
Homo sapiens, CM4AI KOLF21J CRISPRi Gene Perturbation Atlas, Harmonizome

Up-regulated genes (240):
A4GALT ABLIM3 ADGRF1 ADORA3 ADRA1B AICDA ALKAL1 AMMECR1 APOH APOL1 ARSF AS3MT ASB4 ATM ATP2B3 ATP6V0D2 B3GNT5 B3GNT6 BHMT2 C16orf54 C16orf78 C2orf66 C7 C9 CA9
CACNG3 CALHM2 CATIP CBLN3 CCDC152 CCDC177 CCNI2 CD69 CD8B2 CDKN1B CFAP157 CFAP99 CHRNB2 CIMIP4 CLDN5 CLDN9 CLEC12A CLEC1B CNTN2 CNTROB COL20A1 CPHXL2 CRYBA1 CRYBB2 CSF1R
CST1 CX3CR1 CYP2E1 DBH DDC DERPC DHH DNAH12 DNAI7 DUOXA1 EDN1 EEF1B2 ELANE ELF4 EPS15L1 EYA4 FAM81B FAM86B2 FAM90A20 FATE1 FBXO2 FITM1 FN3KRP FNTB FOSL1
FUT5 GBP6 GDF9 GFRAL GLUD2 GOLGA8M GP1BB GPD1L GPR21 GPRC5D GRAP GTSF1 H2AC1 H4C14 HBA1 HBA2 HES5 HHIPL2 HOXB1 HTD2 IBSP IL34 IL4I1 INHBB IRX4
JAML KCNA1 KCNA5 KCNJ4 KHDC3L KIAA2012 KISS1 KLRK1 KRT15 KRT17 LAPTM5 LGALS12 LGALS4 LGI4 LILRA6 LOXL4 LRIT1 LRRC31 LRRC43 LRRC56 LYZ MAMDC4 METTL21C MLN MPP4
MS4A2 MSLN MTBP MUC1 MUC16 MYEOV MYH15 NACC2 NCR3 NDUFA6 NECTIN4 NHLRC4 NIN NKX6-1 NOS2 NPIPA2 NUP155 ODAPH OR52H1 OR52N4 OR52N5 ORM2 PCDH8 PCDHA3 PCDHA5
PCDHGB4 PCYT1A PDILT PDYN PHC1 PHF11 PHGR1 PHOSPHO1 PHYHIPL PITPNM1 PLK5 PLOD3 POF1B POU2F3 PPP1R12C PRSS48 PRSS57 PTGIR PTPRH PXYLP1 RAB41 RAG1 RASSF1 RASSF6 RMDN1
RSAD2 SAMD11 SCGB1A1 SCGN SEMA3G SEPTIN14 SERF1A SERTM2 SETSIP SFRP1 SFXN3 SH3TC2 SLC13A2 SLC17A8 SLC25A16 SLC38A3 SLC46A3 SLC4A4 SLC5A8 SLC6A2 SLC7A4 SLCO1C1 SLCO2B1 SLFN13 SMIM22
SOWAHA SPACA5 SPATA31C2 SPO11 SSU72L3 STARD8 SUN3 TAS2R10 TBCE TBPL2 TEX14 TEX55 TFAP2A TFEC THEM5 TLR2 TLR8 TM4SF20 TMEM106A TMEM52B TRIM7 TRIM75 TSPAN1 TTLL2 TUBA4A
UGT1A8 UNC13B USH1G USP24 USP36 UTS2B VSIG10L2 VWA7 WDFY4 WDR97 ZNF287 ZNF334 ZNF519 ZNF844 ZNG1E
